Organism: Rattus norvegicus
Source: Enrichr library DrugMatrix
Set type: genes differentially expressed in rat or human cells and tissues after a compound
Resource: https://ntp.niehs.nih.gov/drugmatrix/

Up-regulated or higher (247):
Abcb10, Abcc1, Abcc4, Abi1, Acsl1, Add3, Adora3, Ahdc1, Alcam, Ankra2, Anp32a, Aoc3, Arhgef12, Atp2b1, Atp6v1c1, Atrx, Baat, Banf1, Bcr, Bhlhe41, Bmpr1a, Bmpr2, Brd2, Brpf1, Cacna2d1,
Camk2g, Capn15, Casq2, Cavin1, Cblb, Cbll1, Ccdc86, Ccnd2, Ccnt2, Cd47, Cdc42, Cdc50a, Cdh13, Cdk19, Cep164, Chd7, Chst10, Cipc, Cisd2, Cldnd1, Clic2, Cnot7, Copz1, Cpd, Cpne3,
Creg1, Csde1, Cul5, Cxxc5, Cyp26b1, Dapk1, Dcn, Ddx24, Ddx6, Desi2, Dnajb9, Dusp2, Dyrk2, Efnb3, Efr3a, Ehd4, Eif3a, Erg, Erlec1, Etf1, Faap24, Fads3, Fitm2, Fndc3b, Foxa3,
Fyttd1, Galnt2, Gapvd1, Gatad2a, Gda, Gga3, Ghdc, Gldc, Glod5, Glul, Gnao1, Gpatch8, Gpr21, Gsk3b, Hacd2, Hccs, Hibadh, Hip1, Hipk2, Hmga2, Hrg, Hspa5, Igfbp5, Il6st, Inhbe,
Inpp4b, Ints13, Irf2bpl, Isg20l1, Itgb1bp2, Jade1, Jmjd1c, Kcnk3, Kdm5b, Klf4, Klf6, Klf7, Klf9, Kmt5a, Lamp2, Ldb3, Lman1, Loxl2, Lrp6, Magt1, Man2a2, Map3k12, Mau2, Med1, Med19,
Mef2a, Mgat3, Mmp2, Mpp1, Mrpl18, Mrpl43, Mrpl45, Mrps5, Msi2, Msl2, Mtdh, Mtmr9, Mxd4, Myadml2, Mylk3, Myo9b, Mypn, Nf1, Nfib, Nlgn2, Nptxr, Nt5e, Oxr1, P4ha1, Paics,
Palm2akap2, Pals1, Papola, Pcmtd2, Pcp4l1, Pdk4, Pdlim5, Pecr, Pgap2, Pi4k2a, Plpp3, PMF31, Popdc2, Ppargc1a, Ppp3ca, Ppp4r3a, Prkaa2, Prkar2a, Psma4, Psma6, Psmd4, Pts, Pum1, Pxmp4, Qki,
Rab12, Rab8b, Rabl6, Rai14, Rasa1, Rbm25l1, Rbms3, Rbsn, Rcor1, Rfx1, Rgs4, Rgs5, Rnf166, Rock2, Rpp14, Rpp25l, Rps17, Rtn4, Rwdd4, Sars1, Sc5d, Scn4a, Scn7a, Secisbp2l, Sert1,
Sertad2, Sgcb, Slc25a30, Slc4a4, Sln, Spop, Sppl2a, Srrm2, Stat3, Stt3b, Dst, Synj2, Tacr1, Tceal9, Tcf4, Tmed7, Tmed9, Tob2, Top1, Tor1aip1, Trappc5, Trio, Trrap, Tsc22d2, Tsc22d4,
Tsn, Ttn, Txlnb, Txnip, Ube2b, Ube2g1, Ube2g2, Ube2j2, Uqcc2, Urod, Usp2, Utp3, Vps51, Wbp1l, Wdr37, Wipf1, Ybx1, Ybx3, Yme1l1, Zbtb7a, Zcchc7, Zdhhc20

Down-regulated or lower (353):
Abcf1, Abra, Acaa2, Acadl, Acadm, Acads, Acadvl, Acat1, Acox1, Acta1, Acta2, Actn2, Adprhl1, Afg3l2, Agl, Akr1a1, Akr1b1, Akt1, Akt2, Alas1, Anapc5, Anxa5, Apoe, Apoo, Araf,
Arap1, Arf4, Arf5, Arhgap21, Arid2, Atp1b1, Atp5f1d, Atp5mc1, Atp5mc2, Atp5mc3, Atp5mf, Atp5pb, Atp5po, Bag3, Bckdk, Bmal1, Bola3, Bri3, Bsg, Btbd1, Btg2, Bzw2, C1qbp, C20h6orf136, Calm2,
Calm3, Cav1, Cavin3, Ccdc80, Ccn2, Ccng1, Cd63, Cd74, Cdv3l1, Cfl1, Chchd3, Chpt1, Cisd1, Ckm, Clu, Coa5, Col4a1, Col4a5, Col6a1, Col6a3, Copa, Cops9, Coq10a, Cox14, Cox5a,
Cox6a2, Cox7a2l, Cox7b, Cox8b, Cpt1b, Cpt2, Crat, Cryab, Cs, Csrp1, Csrp3, Ctbp1, Cycs, Decr1, Dennd2b, Dennd5a, Depp1, Dlat, Dnaja2, Dnpep, Dram2, Dsp, Dusp3, Dynll1, Eef1g,
Egln3, Eln, Emc2, Enc1, Fabp4, Fblim1, Fermt2, Fh, Fhl2, Flna, Fos, Fth1, G0s2, Gask1b, Gdi2, Gja1, Gnb1, Gpc1, Gpx3, Guk1, Habp4, Hadh, Hadhb, Hcfc1r1, Hhatl,
Higd2a, Hk1, Hnrnpk, Hopx, Hprt1, Hsbp1, Hspa8, Hspb6, Hspb8, Hspe1, Htra1, Ibsp, Id3, Idh3g, Immt, Itga7, Kgd4, Kiaa1191, Pnp, Lamb1, Lamp1, Lamtor1, Ldha, Ldhal1, Ldhb,
Lix1l, Lmcd1, LOC120101643, LOC685548, Ltbp4, Luc7l2, Macrod1, Maf1, Man1c1, Mavs, Mcee, Mdh2, Mfap5, Mfge8, Mfn2, Micos10, Mims1, Mlip, Mmp15, Mpc1, Mrfap1, Mrpl11, Mrpl17, Mrpl28, Mrps23,
Mrps30, Mrps35, Mrps7, Mrps9, Mtus1, Myadm, Mybpc3, Myh9, Myl3, Nap1l4, Ndfip1, Ndrg4, Ndufa10l1, Ndufa3, Ndufa5, Ndufaf8, Ndufb10, Ndufb11, Ndufb5, Ndufb8, Ndufs2, Ndufs6, Ndufs7, Ndufv2, Nedd4,
Nedd8, Nek7, Nisch, Nme2, Nnt, Nrep, Nudt3, Nudt4, Osbpl9, Oxa1l, P4hb, Pacsin2, Pcsk6, Pde4dip, Pdk1, Pdk2, Pdlim1, Pgam1, Pgk1, Phb2, Phldb1, Pitpnb, Pkdcc, Pla2g5, Plat,
Plcg1, Plec, Pln, Plpp7, Pmpca, Pnpla2, Pnrc1, Pnrc2, Pole4, Ppa1, Ppif, Ppp1cb, Ppp1r3c, Ppp2r1b, Prdx1, Prdx2, Prph, Prps1, Psmb7, Psme1, Ptgis, Ptgr2, Ptpn11, Pttg1ip, Rab11a,
Rab11b, Rack1, Raly, Ran, Rangrf, Rbm39, Rere, Rexo2, RGD1561181, Rhoc, Rhot1, Rnf10, Rpl23, Rpl29, Rpl32, Rpl6, Rps10, Rps11, Rps19, Rps3a, Rps6, Rps8, Rpsa, Rrad, Rtl8a,
Samm50, Schip1, Scp2, Sdcbp, Sdhb, Sdhd, Selenof, Selenop, Serf2, Shank3, Sirt5, Slain2, Slc12a7, Slc16a1, Slc25a3, Slc2a4, Slc38a2, Slc4a3, Smad5, Smim7, Smpd1, Smtn, Smyd2, Snw1, Snx3,
Sod1, Sox18, Sparc, Sparcl1, Spink8, Sptbn1, Srsf5, Stard7, Stmn1, Sub1, Suclg1, Tagln2, Tfrc, Tgm2, Timm10, Tle5, Tln1, Tmcc2, Tmem134, Tmem14c, Tmem38a, Tmem50b, Tmem65, Tmem82, Tnfsf12,
Tnni3, Tnni3k, Tns1, Tpm1, Tpm4, Tpt1, Tsc22d1, Tspan12, Tspan3, Tuba1b, Ucp2, Ugp2, Uqcrh, Uso1, Usp5, Vdac2, Vdac3, Vegfb, Vim, Vps29, Wdr1, Wdr83os, Xirp1, Ywhag, Ywhah,
Zeb1, Zfp36, Zfp638

Set: Atropine-94 mg/kg in Water-Rat-Heart-5d
